Organism: Mus musculus
Source: Enrichr library RNAseq Automatic GEO Signatures Mouse
Set type: genes differentially expressed between conditions of a GEO RNA-seq study

Up-regulated or higher (250):
Abca2 Abcc4 Abcc5 Abce1 Acaca Actg1 Actr2 Adamts1 Adgrg6 Aftph Ahnak Ak5 Akap13 Akr1c14 Alcam Aldh1a1 Ank Ano1 Ap1b1 Aplp2 Arfgef2 Arhgap21 Arhgef26 Atp6v0a1 Atp8a1
Atrn B4galt5 Basp1 Baz1a Bex2 Bicc1 Birc6 Btg2 C1galt1 Cacfd1 Ccdc80 Cct4 Cd55 Cd82 Cds2 Ces2g Cfh Cgn Chml Clcn5 Clic5 Cp Cpe Csf1 Cst3
Ctsh Cxcl17 Cyb5a Cyp51 Ddx21 Dhcr24 Diaph2 Dmbt1 Dnajb14 Dnajc1 Dpp7 Dst Dstn Dut Dync1h1 Eef2 Efemp1 Egfr Ehd4 Eif3a Eif4enif1 Emb Emp2 Endod1 Epha4
Eps8l2 Exoc6b Fabp5 Fads1 Fads2 Fam107b Fam184a Fasn Fat1 Fdft1 Fdps Fgf13 Filip1l Flna Flt4 Fmn1 Gas1 Gbf1 Gk Gla Gm13230 Gsta4 H2-T23 Herc1 Herc2
Hipk2 Hmgcr Hmgcs1 Hnrnph2 Hp Hs6st2 Hspa1b Huwe1 Idi1 Il6st Insig1 Isyna1 Itgav Itgb3 Itpr3 Itprid2 Kalrn Klhl7 Krt80 Large1 Lasp1 Ldlr Lhx6 Lpl Lrba
Lrp1 Man1a Man2a1 Maoa Map3k5 Mdh1 Met Mmd Mmp15 Morc2a Mpdz Msmo1 mt-Atp6 mt-Atp8 mt-Nd1 Mtcl3 Mtmr3 Mtus1 Myof Ncoa3 Ndufs7 Nf2 Nfkb2 Nop56 Notch2
Npm1 Npr1 Nrp1 Nudcd3 Nxf3 Ogdh Olfml2b Pam Pawr Pcdhgc3 Pcx Pde3b Pdlim5 Pes1 Pgap1 Phldb2 Pik3ip1 Pkhd1l1 Pkp4 Plat Plk2 Pno1 Ppia Prex2 Prg4
Prss23 Psme4 Ptgs2 Purb Pxk Rab6b Ralgapa2 Ralgapb Ranbp2 Rbm18 Rel Rev3l Rnf150 Rnf213 Rpl12 Rpl13 Rpl7a Rps27a Rps8 Rtn4 Rxra Sanbr Scd1 Sdc4 Sema3d
Sema4g Serpinb6b Sertad2 Sf3a1 Sgms2 Sh3d19 Shroom3 Slc12a7 Slc16a1 Slc1a4 Slc30a4 Slc39a10 Sorl1 Sptbn1 Sqle Sqor Srgap1 St3gal1 Stard4 Stxbp1 Synpo Tanc1 Tbrg4 Tfcp2l1 Thbs1
Thoc5 Timp3 Tlr4 Tnfrsf21 Tnip3 Tnpo2 Tnxb Trp53inp2 Ttll7 Tuba1a Tulp4 Uap1l1 Upk1b Usp24 Usp34 Utrn Vps13a Vps54 Wdr7 Wwc1 Xbp1 Xpo1 Zfp91 Znrf3 Zrsr2-ps1

Down-regulated or lower (250):
Abca1 Ablim1 Ace Acsbg1 Acvrl1 Add3 Adgra3 Adgrg1 Afap1 Aff4 Ago2 Ahsg AI467606 Akr1b1 Akr1b8 Akr1c13 Akt3 Amhr2 Aox1 Apobec3 Apobr Aqp5 Arap1 Arap2 Arhgef3
Arrdc3 As3mt Asap1 Atp1a3 Atp1b1 Atp2b4 Atp9a Bag6 Bcam Bnip3 C2 Ca12 Cacna1h Cacnb3 Camkk2 Cav1 Cbarp Ccdc90b Ccnd2 Cd68 Cdkn1a Cela1 Cenpf Cercam Cerk
Cmbl Coxfa4l2 Cpq Csdc2 Cst12 Ctnnb1 Ctsf Ctsl Cul7 Cyb5r3 Cyp27a1 Cyp2d22 Dab2 Dcbld2 Ddit4 Dennd2b Dixdc1 Dmkn Dock10 Gpt Dsp Dusp4 Ecm1 Efhd1 Egln3
Elf3 Emilin2 Eml1 Enc1 Enpp1 Enpp5 Ero1a Fam3c Fam91a1 Fbln2 Fcgrt Fetub Fn1 Fstl1 Fus Gadd45a Gapdh Gas6 Gas7 Gbe1 Glce Gm10052 Gm14226 Gm2a Gpam
Gprc5a Gprc5b Gstm1 Gstm2 H1f0 Hjurp Hk2 Hmmr Hnrnpa1 Hspa12a Dap Igfbp4 Inhbb Iqgap2 Itga11 Kank1 Kank2 Kcnh2 Kctd11 Kctd14 Kdm3a Kif21a Lgals1 Lonp1 Lrp5
Ly6e Map2k1 Marchf6 Matn2 Mical2 Mki67 Mt1 Mt2 Mtcl1 Mtss1 Myh10 Myo7a Nadk2 Ncam1 Ndrg1 Nedd9 Nfe2l3 Nhsl1 Nlrp10 Nos1 Notch3 Nynrin Olfml3 Oxr1 P4ha1
Pabpc1 Pacsin2 Parp1 Pced1b Pdk1 Pdlim1 Pdlim4 Pdzd2 Pfkfb3 Pfkm Pfkp Piwil2 Pkp1 Plcb4 Pltp Plxnb3 Podxl Pof1b Pogk Ppfibp1 Prkaa1 Prkca Prkg2 Prune2 Ptbp2
Tns1 Pyroxd2 Rab11fip5 Racgap1 Rad21 Rai14 Ranbp9 Rapgef3 Rassf3 Rcn3 Rcor2 Reep1 Repin1 Rnf141 Rnf19a Rnf43 Samd9l Scaf11 Scube3 Sdc2 Selenbp1 Sema3b Sema5a Serpine1 Serping1
Sf3b1 Spp1 Slc16a3 Slc39a4 Slc48a1 Slco2a1 Sox9 Spag9 Sparc Spata13 Spats2 Spint2 Sptb Sspn St3gal5 Stac2 Star Sulf2 Syngr1 Tap2 Tenm4 Tet2 Tfrc Tgfbi Tiparp
Tmem184a Tmem255a Tnfrsf23 Tpi1 Trf Trpm6 Tspan11 Tspan32 Ttc3 Ttc38 Tyro3 Ucp2 Unc13d Unc93b1 Upk3b Vapa Vegfa Vldlr Wbp1l Wfikkn2 Wnt4 Ywhaz Zbtb38 Zfp395 Zfp706

Gene list: Mrma Pathways Passaged Ovarian GSE111630 1
Study: GSE111630
